LJP006 HA1E 24H-withaferin-a-1.11
Homo sapiens, Enrichr library LINCS L1000 Chem Pert

Set type: genes differentially expressed after treatment with a drug or compound
Resource: https://clue.io/

Up-regulated or higher (78):
- ABHD5 (abhydrolase domain containing 5, lysophosphatidic acid acyltransferase)
- AKAP8L (A-kinase anchoring protein 8 like)
- AKR1B1 (aldo-keto reductase family 1 member B)
- AKR1B10 (aldo-keto reductase family 1 member B10)
- AKR1C1 (aldo-keto reductase family 1 member C1)
- AKR1C2 (aldo-keto reductase family 1 member C2)
- ALAS1 (5'-aminolevulinate synthase 1)
- ANXA1 (annexin A1)
- AP1G1 (adaptor related protein complex 1 subunit gamma 1)
- APOC1 (apolipoprotein C1)
- ATF3 (activating transcription factor 3)
- ATP2B1 (ATPase plasma membrane Ca2+ transporting 1)
- CA2 (carbonic anhydrase 2)
- CALCOCO2 (calcium binding and coiled-coil domain 2)
- CBR1 (carbonyl reductase 1)
- CCND1 (cyclin D1)
- CD55 (CD55 molecule (Cromer blood group))
- CGA (glycoprotein hormones, alpha polypeptide)
- CHIC2 (cysteine rich hydrophobic domain 2)
- CIDEC (cell death inducing DFFA like effector c)
- CITED2 (Cbp/p300 interacting transactivator with ED-rich tail 2)
- CLTB (clathrin light chain B)
- CRABP1 (cellular retinoic acid binding protein 1)
- CTSL (cathepsin L)
- CYP26B1 (cytochrome P450 family 26 subfamily B member 1)
- DENND1B (DENN domain containing 1B)
- DHRS2 (dehydrogenase/reductase 2)
- DNAJC6 (DnaJ heat shock protein family (Hsp40) member C6)
- DPP4 (dipeptidyl peptidase 4)
- EPHX1 (epoxide hydrolase 1)
- ETV5 (ETS variant transcription factor 5)
- FTH1 (ferritin heavy chain 1)
- GAL (galanin and GMAP prepropeptide)
- GATA3 (GATA binding protein 3)
- GCLM (glutamate-cysteine ligase modifier subunit)
- GLA (galactosidase alpha)
- GLRX (glutaredoxin)
- GNG11 (G protein subunit gamma 11)
- GPX3 (glutathione peroxidase 3)
- H2BC12 (H2B clustered histone 12)
- H2BC12L (H2B clustered histone 12 like)
- HMOX1 (heme oxygenase 1)
- HSPA1A (heat shock protein family A (Hsp70) member 1A)
- HSPH1 (heat shock protein family H (Hsp110) member 1)
- INPP4B (inositol polyphosphate-4-phosphatase type II B)
- KCNJ2 (potassium inwardly rectifying channel subfamily J member 2)
- KLK5 (kallikrein related peptidase 5)
- KRT7 (keratin 7)
- KYNU (kynureninase)
- LYRM1 (LYR motif containing 1)
- MCOLN1 (mucolipin TRP cation channel 1)
- MT1F (metallothionein 1F)
- MT1M (metallothionein 1M)
- NEU1 (neuraminidase 1)
- NFAT5 (nuclear factor of activated T cells 5)
- NQO1 (NAD(P)H quinone dehydrogenase 1)
- ODC1 (ornithine decarboxylase 1)
- P2RX5 (purinergic receptor P2X 5)
- PRKACB (protein kinase cAMP-activated catalytic subunit beta)
- PRKCQ (protein kinase C theta)
- RALBP1 (ralA binding protein 1)
- RAP1GAP (RAP1 GTPase activating protein)
- RB1CC1 (RB1 inducible coiled-coil 1)
- RNF24 (ring finger protein 24)
- SAT1 (spermidine/spermine N1-acetyltransferase 1)
- SCGB2A2 (secretoglobin family 2A member 2)
- SLC39A8 (solute carrier family 39 member 8)
- SLCO3A1 (solute carrier organic anion transporter family member 3A1)
- SPART (spartin)
- SPP1 (secreted phosphoprotein 1)
- SQSTM1 (sequestosome 1)
- SUV39H1 (SUV39H1 histone lysine methyltransferase)
- TBX3 (T-box transcription factor 3)
- TFPI (tissue factor pathway inhibitor)
- TFPI2 (tissue factor pathway inhibitor 2)
- TGFBR3 (transforming growth factor beta receptor 3)
- TXNRD1 (thioredoxin reductase 1)
- WDR7 (WD repeat domain 7)

Down-regulated or lower (109):
- ISG15 (ISG15 ubiquitin like modifier)
- IGFBP3 (insulin like growth factor binding protein 3)
- GGH (gamma-glutamyl hydrolase)
- AEBP1 (AE binding protein 1)
- APOLD1 (apolipoprotein L domain containing 1)
- PTGIS (prostaglandin I2 synthase)
- CALD1 (caldesmon 1)
- CCL2 (C-C motif chemokine ligand 2)
- MYBL2 (MYB proto-oncogene like 2)
- MMP2 (matrix metallopeptidase 2)
- HMGCR (3-hydroxy-3-methylglutaryl-CoA reductase)
- LOX (lysyl oxidase)
- ACTC1 (actin alpha cardiac muscle 1)
- JAG1 (jagged canonical Notch ligand 1)
- NXN (nucleoredoxin)
- EHF (ETS homologous factor)
- TBCB (tubulin folding cofactor B)
- CD24 (CD24 molecule)
- POLR2I (RNA polymerase II subunit I)
- SPARC (secreted protein acidic and cysteine rich)
- THBS1 (thrombospondin 1)
- HMGCS1 (3-hydroxy-3-methylglutaryl-CoA synthase 1)
- MX1 (MX dynamin like GTPase 1)
- KLF6 (KLF transcription factor 6)
- THBS2 (thrombospondin 2)
- DPYSL3 (dihydropyrimidinase like 3)
- PYGL (glycogen phosphorylase L)
- RPL10 (ribosomal protein L10)
- TPM1 (tropomyosin 1)
- LIG1 (DNA ligase 1)
- MGP (matrix Gla protein)
- TMEM123 (transmembrane protein 123)
- BHLHE40 (basic helix-loop-helix family member e40)
- ANXA6 (annexin A6)
- LY6E (lymphocyte antigen 6 family member E)
- INSIG1 (insulin induced gene 1)
- BIRC3 (baculoviral IAP repeat containing 3)
- VCAN (versican)
- LY6D (lymphocyte antigen 6 family member D)
- ACKR3 (atypical chemokine receptor 3)
- MYH10 (myosin heavy chain 10)
- F2R (coagulation factor II thrombin receptor)
- PRSS23 (serine protease 23)
- HOXA10 (homeobox A10)
- HMGB3 (high mobility group box 3)
- NFKBIA (NFKB inhibitor alpha)
- MAFB (MAF bZIP transcription factor B)
- TACSTD2 (tumor associated calcium signal transducer 2)
- SQLE (squalene epoxidase)
- MYLK (myosin light chain kinase)
- DDIT4 (DNA damage inducible transcript 4)
- DMD (dystrophin)
- LRRC17 (leucine rich repeat containing 17)
- CEACAM5 (CEA cell adhesion molecule 5)
- HILPDA (hypoxia inducible lipid droplet associated)
- HLA-DRB1 (major histocompatibility complex, class II, DR beta 1)
- ARHGDIB (Rho GDP dissociation inhibitor beta)
- KIF20A (kinesin family member 20A)
- ICAM1 (intercellular adhesion molecule 1)
- COL1A2 (collagen type I alpha 2 chain)
- SEC23A (SEC23 homolog A, COPII component)
- SDC2 (syndecan 2)
- ZBTB18 (zinc finger and BTB domain containing 18)
- ADGRG1 (adhesion G protein-coupled receptor G1)
- HDAC6 (histone deacetylase 6)
- ASCL1 (achaete-scute family bHLH transcription factor 1)
- COL3A1 (collagen type III alpha 1 chain)
- ST3GAL5 (ST3 beta-galactoside alpha-2,3-sialyltransferase 5)
- ITGAM (integrin subunit alpha M)
- CA12 (carbonic anhydrase 12)
- BGN (biglycan)
- CYTH1 (cytohesin 1)
- PLN (phospholamban)
- ANXA4 (annexin A4)
- MCM7 (minichromosome maintenance complex component 7)
- NREP (neuronal regeneration related protein)
- LAPTM4B (lysosomal protein transmembrane 4 beta)
- SCD5 (stearoyl-CoA desaturase 5)
- RBM3 (RNA binding motif protein 3)
- SELE (selectin E)
- FIS1 (fission, mitochondrial 1)
- GUCY1A1 (guanylate cyclase 1 soluble subunit alpha 1)
- IGFBP2 (insulin like growth factor binding protein 2)
- HES1 (hes family bHLH transcription factor 1)
- TSPAN8 (tetraspanin 8)
- AUTS2 (activator of transcription and developmental regulator AUTS2)
- CCNE2 (cyclin E2)
- CCNG1 (cyclin G1)
- COMP (cartilage oligomeric matrix protein)
- PXMP2 (peroxisomal membrane protein 2)
- SULF1 (sulfatase 1)
- LGR5 (leucine rich repeat containing G protein-coupled receptor 5)
- TTC3 (tetratricopeptide repeat domain 3)
- EGR3 (early growth response 3)
- PRDX2 (peroxiredoxin 2)
- REPIN1 (replication initiator 1)
- COL14A1 (collagen type XIV alpha 1 chain)
- LOXL1 (lysyl oxidase like 1)
- IDH2 (isocitrate dehydrogenase (NADP(+)) 2)
- CCL20 (C-C motif chemokine ligand 20)
- COL5A1 (collagen type V alpha 1 chain)
- DPYSL2 (dihydropyrimidinase like 2)
- ERAP2 (endoplasmic reticulum aminopeptidase 2)
- ENO1 (enolase 1)
- EDN1 (endothelin 1)
- PDZK1 (PDZ domain containing 1)
- SFN (stratifin)
- EVL (Enah/Vasp-like)
- SOX4 (SRY-box transcription factor 4)
